CPC018 NPC 24H-thioproperazine dimesylate-10.0
Homo sapiens, Enrichr library LINCS L1000 Chem Pert

Set type: genes differentially expressed after treatment with a drug or compound
Resource: https://clue.io/

Up-regulated or higher (36):
- ABHD2 (abhydrolase domain containing 2, acylglycerol lipase)
- ADCK2 (aarF domain containing kinase 2)
- ADRA1A (adrenoceptor alpha 1A)
- ANAPC5 (anaphase promoting complex subunit 5)
- ANKRD36BP2 (ankyrin repeat domain 36B pseudogene 2)
- ARF6 (ARF GTPase 6)
- BAZ2A (bromodomain adjacent to zinc finger domain 2A)
- BMP8A (bone morphogenetic protein 8a)
- C1orf116 (chromosome 1 open reading frame 116)
- CCND2 (cyclin D2)
- CIZ1 (CDKN1A interacting zinc finger protein 1)
- CLCNKB (chloride voltage-gated channel Kb)
- CLTA (clathrin light chain A)
- CPNE6 (copine 6)
- DNAJA2 (DnaJ heat shock protein family (Hsp40) member A2)
- DSN1 (DSN1 component of MIS12 kinetochore complex)
- DTL (denticleless E3 ubiquitin protein ligase adapter)
- DUSP22 (dual specificity phosphatase 22)
- DYNC1LI2 (dynein cytoplasmic 1 light intermediate chain 2)
- EI24 (EI24 autophagy associated transmembrane protein)
- FBXO24 (F-box protein 24)
- FKBP14 (FKBP prolyl isomerase 14)
- IDUA (alpha-L-iduronidase)
- INKA2 (inka box actin regulator 2)
- KLHL35 (kelch like family member 35)
- LY75 (lymphocyte antigen 75)
- NFIB (nuclear factor I B)
- NFKBIB (NFKB inhibitor beta)
- NPM1 (nucleophosmin 1)
- ODR4 (odr-4 GPCR localization factor homolog)
- P4HA2 (prolyl 4-hydroxylase subunit alpha 2)
- RASA1 (RAS p21 protein activator 1)
- SZRD1 (SUZ RNA binding domain containing 1)
- TDRD3 (tudor domain containing 3)
- TMEM230 (transmembrane protein 230)
- TRAM2 (translocation associated membrane protein 2)

Down-regulated or lower (45):
HDC, KHDC4, MTCL1, TSEN2, SCRN1, ALDH9A1, FAS, KRT31, ATP6V1C1, CLEC11A, PMPCA, PMP22, ZNF586, CEBPD, CCDC86, RAI14, DUSP3, BACE2, CHRNA5, DDX19A, DOCK6, GABBR2, DDX31, BRWD1, AKAP13,
ATG12, AP2S1, ATP2A3, CD7, RARB, CLCA2, FAM135A, PREPL, ATP2A2, ZWINT, MCM3, EEF1G, XK, CD84, PRKCI, AGRN, CRHR1, MOG, BCLAF1, PIN1
